Organism: Homo sapiens
Source: Harmonizome dataset Carcinogenome Chemical Perturbation Carcinogenicity Signatures
Set type: small molecule perturbation
Association: gene-small molecule perturbation associations by differential expression of gene following small molecule perturbation
Measurement: gene expression by L1000 assay

Increased expression (1000):
FOXO4, DNAJB2, HSPA1A, FAT1, IGFBP3, NANOS3, PHF21A, HSPA1B, PRSS23, SYF2, PTPN6, SQSTM1, ZNF638, PIK3R3, TIMP2, CALCOCO1, ST6GALNAC2, ULK1, P4HA2, GOLGB1, NCK2, GCC2, NUCB2, CIRSR, HDAC5,
CNRIP1, CLN3, VAV3, BAG6, GABARAP, ECH1, ATP6AP1, LMBR1L, LPGAT1, DSG2, ABCB6, CCDC28A, PDXDC1, CEBPA, PUM1, ABCC5, NLRP4, DECR1, PERP, PRCP, ZMIZ1, HMOX1, SCPEP1, CTSA, UBQLN2,
YPEL5, VPS11, MTCH1, BNIP3L, ST13, MINPP1, IGF2R, FBXW4, SYNRG, TMEM59, PHIP, ABHD4, HSPA8, PROS1, RABEP2, HBA1, BAZ2B, UFC1, FIG4, NDRG1, VPS35L, VPS39, CYTH2, OS9, DHX40,
NOP53, ERCC5, GRN, PTOV1, HOXA5, AGR2, ATG2A, WBP1L, TM9SF3, NUMA1, CCDC92, RGL2, SPAG7, LRP10, CNPY3, VWA5A, PDCD4, UBE2Q1, FBLN2, PNRC1, PLXNB2, WDTC1, TMEM94, SLC2A10, CDKN1B,
FXR1, MED23, CLK3, PBXIP1, CEP162, GATA3, CEL, TMEM50A, MYLK, SKIC2, HS1BP3, SLC35E2B, ZNF384, TM9SF2, HSD17B14, ERCC3, CYB5R3, WHRN, STXBP2, UBE4B, RANBP10, RBM22, RAB26, MXD4, HHAT,
BLOC1S1, EML1, EFHC1, IGF1R, HMG20B, S100A4, ANKMY2, SNX6, CACFD1, GALNS, MAPKBP1, ARID4B, NFKBIL1, NUDT9, CCNG2, RUFY1, INTS3, LONP2, NAGK, TRAK2, HECTD4, FDXR, MYO6, LRRC41, ADI1,
MICALL2, SRP14, IST1, C2CD3, KDM6B, BSDC1, ZFTA, FAM13B, PLA1A, PDLIM1, TSC1, WIPF1, TFAP2C, CRYAB, CNNM2, ATP6V1E1, PHF1, FAM193A, YTHDC1, RHBDF1, BPGM, RB1CC1, OSER1, KCNJ2, MAP7,
NUPR1, ANKZF1, LMF2, ACTMAP, OGA, MMP3, PI4KB, PLA2G4C, NPHS1, LITAF, HOXA3, RAP1GAP, INPPL1, NADSYN1, RAB5B, DAB2, SAP30L, PSG2, LDAF1, NINL, MMAB, GABARAPL1, ITFG1, TULP4, PIP5K1C,
COL2A1, DKK3, GOLPH3L, UBR2, CYP39A1, CBFA2T2, DDB2, TRIM62, GPR143, ORAI3, STK38, AGBL5, HERC1, TP53BP1, RSF1, NLRX1, ATP9A, LMBRD1, PPME1, CADM1, COPG1, PDK2, AP1G1, MCCC1, MEGF8,
DNAJB4, KLHL24, DOK2, DENND2A, KDM5A, ELSPBP1, AFTPH, UPK3A, MXI1, MFGE8, NBR1, TMUB2, SARAF, SPINT1, STAT2, INPP5K, ALG12, SLC1A6, KCNK10, BTN2A2, PAMR1, MYL6B, PRAF2, UBXN1, RANBP17,
ERBB3, HEXA, ITM2B, PSG5, MAN2B2, TTC17, OSBPL2, ARID3A, LOC122526780, QPRT, EIF3L, ZNF292, MACO1, PRKCD, MAP3K12, PKIG, APOD, GATA2, FARP1, ZKSCAN4, CDK19, MANSC1, ASPM, SYNPO, ATG9A,
DNAJC4, APOL1, OSBPL9, KLHDC10, PXDC1, HSPA2, TRPV4, GNL1, OFD1, CNNM4, PLCD1, CUL7, PKD1, BPTF, KDM2A, GAK, ABCC1, SPSB3, TCF15, TERF2IP, GRHL2, KLHL25, ROM1, AP1G2, SYNM,
ZNF446, IRF9, SLC67A1, VPS52, MOCS1, TCIRG1, PSMD4, ATP6V0D1, TRANK1, OPRPN, NAV2, PPP1R13B, TMEM212, TSC2, KLK1, ART4, MBTPS1, SIK2, HDLBP, JUP, APOL3, ISYNA1, DYNLRB1, NUP133, RAB1B,
PLEKHG6, CENPE, DCAF6, ATG14, LOC124904942, NCOR1, UCP2, SUN2, VPS41, ARAP1, PIWIL1, ZBTB10, GPX4, MAPK8IP3, ZNF175, SATB1, CDK5RAP3, TBC1D3G, CLCN7, NGFR, MAGEA8, OVOL2, SERINC1, PTPN7, NR3C1,
MMRN2, ATF7IP2, RNF103, IFT20, P4HA1, GSDMB, H2BC21, SFXN3, POLH, FAM110D, EGF, PLA2G6, GIGYF2, SYNC, HECTD3, EFEMP2, TRIM8, MYLIP, HERC2, CHST12, USP47, IL7, KLHDC2, TNRC6B, FRMD4A,
UBE2C, CTAG2, PI4KA, DAZAP2, NISCH, AMOT, TDRD3, YIPF3, WIPI2, MARK4, SDC3, GSE1, TEAD3, CDIPT, HSPH1, ATOSB, TUT7, SLCO4C1, WIPI1, SEC24B, SLC27A3, HGSNAT, GDPD5, HSPB8, HOXA6,
CACNB3, SSUH2, ADGRD2, ATP2A3, TMEM127, UPK1A, EGFL8, CORO1B, BICRA, ERO1B, ABCA5, MYL6, COL1A2, TP53AIP1, HSFX2, LETMD1, EIF2AK1, IGBP1, ATG13, KATNIP, WIF1, CRISP3, SMARCC2, OXTR, MANBA,
NPFFR1, LGALS7B, PNPLA2, NDUFV1, FAXDC2, DVL3, DNAL4, CXCR4, PNKP, DHX8, BAD, MYO5A, NCOA6, PINK1, RETREG2, MSRA, TBX2, SPG11, WDR26, GAA, KEAP1, SART1, SF3B2, ASB8, SLC22A1,
SDCBP, DGKA, UGT2B28, SERINC3, SAP25, B3GALT4, MINDY1, POMT1, APH1B, KIF11, PGAP6, ENTPD2, KIAA0232, ARID5A, DDR1, COL11A2, ZNF358, WSCD1, MTRF1, RAB3GAP1, FAM117A, PIK3C2B, CCS, ACAP1, TFAP2A,
USP48, GABARAPL2, RRAGC, DNAJB1, FABP3, COL9A2, CYB5R2, FRYL, COL21A1, ITGB3, BCORL1, TRIOBP, MAGEA10, ATXN3, STK10, PBLD, GHR, MADD, YPEL1, CLDN8, CANT1, STAU1, SACM1L, OVGP1, RAB8B,
RNF44, OSBP, GNS, SEMA5A, ZC3H11B, TWIST1, DYNC2LI1, PLEKHO2, RASA4B, KDM5B, TRPV5, KIF3B, COG4, NCAPD2, SLC11A2, GBP2, BAZ2A, UBA7, WFDC1, CHKB, KIR3DL3, HBB, PLEKHM2, NPIPB5, NDC80,
ADGRG6, PHKG2, PPFIBP2, KCNH2, CRAT, EP300, ABCB7, SNX1, UNC50, SUOX, PSG3, ATG2B, BECN1, HSPB1, EMC10, PHF3, LRRC1, TTLL10, HEXIM1, IRF6, ADGRG1, SGSM2, ERBB2, GDPD3, RETREG3,
CASZ1, DYRK1B, DST, ZNF345, CAB39L, KEL, DCAF13, TRIM11, HS3ST3A1, PPP1R16B, RASA4, IGFALS, JAM3, UBXN6, MOSPD1, ROCK1, GSTZ1, MMP25, MAP2K5, SLC5A3, MAP3K11, TP73, RAB13, DUSP10, SAP130,
EMP2, LMAN2L, ZNF33B, SHC2, NXF2B, TET3, HPS1, SETD1A, RABGAP1, WNT6, STIM1, CRIM1, CRIPT, EZH1, TMEM144, RNASEL, MYRIP, EFHD1, ADAM7, USP53, TCF25, CROT, ARHGAP8, TMEM106C, UGT2B15,
SOX3, P2RX4, SPATA2L, DAPK2, ARMH3, CHD4, ARHGAP17, CNGB1, CCNB2, KAT2B, CNPY3-GNMT, WDR44, KCNK1, CDK11A, RGPD8, ZNRF2, ZC2HC1C, FLT4, CD63, HAO2, PIGT, JHY, MARF1, ELMO3, DNAH7,
DLG5, COL7A1, TPM1, EGFL7, GRIP2, CCNG1, UNC45A, HMX1, VASH1, FCER1G, ATP6V1B1, CALHM2, EFS, GBA1, LOC128125814, PSG4, PTEN, NAA40, RIPPLY3, DHX32, TRIP12, INPP5B, SDK2, TBX3, IFI6,
ZFYVE26, VPS51, CHMP2A, CLCN3, WASHC5, SLC2A1, MLLT3, DLX4, ZSWIM8, GPR176, RBM5, ATG4A, CREBBP, MBD5, SLC29A3, HOXC4, PPL, AAMP, EDDM3A, HTR6, GRAMD1C, ZAP70, SEC31B, TUG1, PLPP1,
ARFGEF1, KIDINS220, ERMAP, ACKR3, SLC9A2, CYFIP2, SLC44A1, TBC1D15, GPR107, TESK2, REPS2, LRRC49, CRISP1, MB, CTDSP2, HMGCL, ATP6V1H, AAMDC, LAMP1, MAPRE2, ZDHHC7, DRC3, CNPY4, DNAI1, MNX1,
OPTN, KAT5, LLGL2, CCPG1, ACBD3, OLFML2A, NCOA2, SRD5A2, RPS27L, CALCOCO2, NYNRIN, DOP1A, RIPK4, TBX6, SEC14L4, PLEKHM1, NUP50, KIAA0513, SLC3A1, CLCN1, PRKCSH, HSPB3, RALGDS, UBE2L6, CDC25B,
BPNT1, ING4, EDN2, CTDSP1, RAB17, CNOT1, PLCB4, MMUT, AP2A2, S1PR5, CDKL3, DUSP8, SSH3, TFCP2, PHLDA3, BCO1, SLC35A1, P3H2, GTF3C1, ROPN1B, CHD9NB, ADCY9, H1-5, GPR25, TUFT1,
UPK3B, TMEM184B, SNF8, UBN1, ARHGEF7, TRMT1L, ADRA2C, RING1, RBM4B, EXOC3, ANXA11, C6orf89, PROZ, DCTN1, PLA2R1, SYCP2, UNC5B, SMIM29, FAM174B, BMX, MON1B, DHX38, DENND2D, POF1B, ZNF212,
CLTC, FARP2, HOXA4, PPP1R9A, N4BP2L1, ARL8B, MDM2, IDH3G, ELF3, CHST1, PCBP3, DNASE1L3, FGFR3, ZFTRAF1, SLC49A3, NT5C2, ARID5B, QARS1, CRELD1, RNF40, CD2BP2, CCDC71, NEU2, PSG7, EIF4A2,
TAF5, DEFB126, IGSF3, RHOQ, TECPR2, CDIP1, GCC1, NFE2L1, RBM41, APOL2, MARK1, IRGQ, ZBTB33, BDKRB2, ADAM2, CD2AP, REC8, ARAF, NCALD, BCOR, NHLH2, PCCA, HSF4, ARHGEF12, KANK3,
PIGU, PGPEP1, GPC1, MYO7A, IQSEC2, AKAP9, KLRG1, SIX6, CIB2, LMF1, PCDHA10, LNX1, IGFBP5, ANGPTL2, ZNF224, PRKRIP1, ITM2C, PIGV, STAG2, PTK2B, PHF8, TMEM131, CHRNA3, ZNF862, AP5Z1,
CASP9, IP6K1, NAXD, LIN37, DYNC2I1, TSNAXIP1, TPP2, PGAP1, H2AC25, FKBP6, PLPP2, PTPRS, DYNC1LI2, EYA2, HBP1, LZTR1, ZNF219, PLEKHS1, VAC14, TRIP11, HOXA1, TPPP, PACS1, CDK13, ERBB4,
PHEX, MAP2K6, NBEA, TBC1D10C, CELSR2, GNE, MIA, SASH1, ESPL1, BRWD1, ELF5, SIPA1, NHLH1, VSX1, HSPA6, TTC33, TMBIM6, IFT140, TLX1, IDH2, TPPP3, GPR6, DRD1, ELF4, STAG3,
ZNF362, ATP8B1, FAM168A, DGKE, FABP2, MATN2, QTMAN, NIPBL, CYP26A1, IP6K2, RFX7, N4BP1, ACTL8, NPIPB4, TRPC6, SRPK3, IKBKB, ILRUN, NUP62CL, FOXD2, BEST1, PGAP3, TNKS2, DOCK1, MAGEB3,
GARRE1, LAMP2, OPLAH, NPTXR, EFNA1, GPR137B, CRNKL1, TGFBR3, CC2D1A, LRRN2, ZBP1, RDH5, NFATC4, CBFA2T3, POGZ, TAX1BP1, RCE1, SULT1A2, PAF1, HMGN3, STX3, KIFC1, SPATA7, UBE2H, TSPY2,
EFNB3, PIK3C2G, VPS8, ZNF467, MARCHF8, DDR2, BANP, NCOA1, MROH9, DELE1, NOX1, GPRC5C, SEMA6B, BIRC7, NEMP1, CYP26B1, KCNA4, GPRC5B, NR1I3, SNAP23, TENT2, ELAPOR1, BMP3, ATP7A, KDM4A,
CUL4B, PHTF1, ARMCX5-GPRASP2, WLS, ZFY, CCDC181, PIK3C3, KRT19, EYA1, APLP1, CDKN2B, NPDC1, DRC4, USP9X, SOX30, KIF16B, SYT5, HOXA2, RARG, DDAH2, PCBP2, DHX57, FGF17, CACNA2D1, COL17A1

Decreased expression (1000):
C1QBP, RUVBL1, CYCS, EBNA1BP2, TSEN2, MYC, PSMG1, PYGL, TIMM9, TMEM109, INPP4B, FAM216A, POLE2, MRTO4, FABP5, ABCE1, ADRB2, SLC35F2, NME1, CD320, PUS1, NOP16, ACOT9, MSN, SRMS,
MRPL12, PUS7, PDSS1, CCDC86, DCTD, ELOVL6, TIMM23, PAFAH1B3, POLR1G, ACOD1, ENOPH1, PPARG, IER3, PFAS, PRMT3, FXN, SIGMAR1, MSMO1, FTSJ1, PPRC1, DPH2, PRMT5, SLC25A32, TIPIN, ENTR1,
SLC5A6, CDC45, UCHL5, MRPL3, BCS1L, POLE3, MRPS16, GRPEL1, MAK16, PRPF4, DNTTIP2, FASTKD3, BYSL, ICAM3, EZH2, WDR12, GNL3, RXYLT1, PYCR1, NXT1, DUSP6, WDR43, GART, RPIA, CDC6,
IPO4, NAMPT, IFRD2, NLE1, ANXA7, PSME3, AIMP2, RIOX2, GCSH, RPP40, DUSP4, CUTC, POLG2, NPM3, NAT10, EEF1E1, MTHFD1, PFN1, MCM3, POLR3K, COTL1, CISD1, PCNA, PSMA3, CTPS1,
SDHB, FOSL1, POP5, PUF60, BOP1, ATP5MC1, CNIH1, NAA15, NT5DC2, TFB2M, MRPL17, CENPX, NPR2, EIF2B3, OGFOD1, LOC124905557, NOP56, DCTPP1, CILP, GINS2, CCND3, ZNF274, MRPL4, GEMIN4, MRPL39,
DKC1, MCM6, COASY, PA2G4, SH3D19, TMEM147, DDIT4, HMOX2, NLRP2B, NHP2, PWP2, EREG, TUBG1, AGMAT, RWDD2B, CBR1, MTPAP, MYCBP, CDK4, MRPS7, NDUFB6, RFC2, UQCR10, CAB39, ITGAE,
PREB, OXLD1, AK4, MRPL42, HSD17B10, BRIX1, PAM16, ERH, SPRY4, TIPARP, NOC3L, WDR77, TMEM126B, RIOX1, LOC128966622, PMS1, GLRX2, LINC02762, OXSM, ISOC1, SPPL2A, PRMT1, UBE2N, GMFB, TRIP13,
FAH, MCUB, SDHAF3, ZNF593, MRPL35, AARSD1, TIMM8B, NOL11, NUP93, GTF2A2, SLIRP, EIF5, CFAP298, UBIAD1, GADD45B, NOLC1, MAT2A, DNM1, TIMM13, EXOSC5, ANXA2, LSM6, CDCA4, RABEPK, PAICS,
EIF2S1, MYBL2, GPD1L, MCM10, WDR74, PUM3, MRPL58, IARS1, MRPS2, DCK, RRP15, G3BP1, CLN6, SRRD, MRPS17, STOML2, HNRNPAB, SUMF2, TRAPPC4, RMI1, NDUFAF4, QTRT2, SRPRB, TMX1, PAK1IP1,
APOO, GPN3, NCLN, DTYMK, POLR2K, PFDN2, CDC20, GAR1, PYCR3, FJX1, TFB1M, MRPL16, SMYD5, PPY, SMYD2, SYPL1, CKLF-CMTM1, GTPBP3, TMX2, TUBA4A, SLC37A4, IL4R, SSBP1, NFKBIA, IGF1,
PNO1, NIP7, TTC4, SNRPD2, NAE1, TRAP1, TXNDC9, SNRPA1, COL4A1, URB2, HLF, MSTO1, LIPG, LRRC20, ARHGDIB, AKAP12, THOC7, TTC27, RRP1B, POGK, MRGBP, LBR, MECR, UBE2G2, COA4,
PCDHB11, POLA2, MRPL15, MIS18A, HAUS7, RAN, ETV4, STK25, NUP85, UNG, DPM2, DSN1, ABCF2, UPP1, MRPL46, LSM7, GMPPB, FLVCR2, TAF9, SRSF2, METTL1, NDUFAF1, IMPDH1, DAZAP1, EIF4E,
SLC25A11, DIMT1, GATC, NDC1, GEMIN2, TNFRSF12A, SETMAR, AK6, PSMD12, PARP1, PLEKHJ1, PAXIP1, HEATR1, SLC39A4, TRMT11, ZBTB35, HSD17B11, TMEM33, GINS1, INTS12, TARS1, COMMD10, COQ2, CIAPIN1, NOP2,
CLPP, AK2, PALS2, FAAP100, ADSL, UQCRFS1, TOMM40, BZW1, PGRMC1, PDCD5, ANXA3, DNAJC15, CCT5, AKR7A2, INSIG1, ZBTB24, SERPINB1, ACY1, RPRD1A, PGAM4, LY86, GTPBP4, POP7, MAD2L1, SEH1L,
SRSF3, TEFM, UCK2, LYRM4, EXOSC8, ATP6V0B, NOAZFP, BCAT1, PARP2, LSM4, SURF2, POLR2H, COMMD8, NIT2, POLR2D, TSR1, YARS1, USP1, SNRPF, OAT, POLA1, YRDC, NFIL3, APEH, BCAP29,
EXOSC9, ASNS, PRDX4, FKBP14, DUS1L, DDX10, RRP9, RFC4, LRRC59, MAPKAPK5, DHODH, SPOUT1, TRMT61B, SELENOT, SS18L2, ADO, ITPA, SNRNP25, NUP37, ALG5, MT1X, PSMB3, EIPR1, AKAP11, PES1,
POMK, DHRS11, WDR3, ANAPC10, DBF4, MDN1, MID1IP1, RBFA, PPCDC, HGH1, FARSA, GLRX, TIMM8A, PPA1, AFG3L2, WDR18, MRS2, MTCH2, LRP8, SLC25A13, RNPS1, EMC8, SLC2A6, EMC6, CDKN3,
SLC20A1, ARHGDIA, ZNHIT3, MCUR1, RFC5, FEN1, MCM5, HEATR3, DSE, EIF4EBP1, BCCIP, TMEM208, IFITM3, SNRPB, MRPS35, NARS2, AK8, DNMT1, DONSON, GOT2, PYDC1, JPT1, RUVBL2, MCMBP, TMEM177,
MTRR, TOMM6, PDF, TMEM185B, KYAT1, SNRPG, CLNS1A, UMPS, WDR4, GTF2H2C, ADISSP, MAPKAPK3, GTPBP6, COA7, PSMA4, RPA3, DTL, CYTH1, TEAD4, DDX54, THUMPD2, NAA35, PTPN12, PGC, TARBP1,
ETV5, F2RL1, DHFR, IRAK1, IER2, AGPAT5, PDK4, NME6, LIF, TLR2, GFPT2, FPGS, OGN, AP1AR, AASDHPPT, PAGR1, TRIM27, FLAD1, ADGRE1, NTAQ1, DLAT, GINS4, CETN3, CSTF1, SAE1,
HEMK2, NELFB, TTLL12, PPP2R5E, COQ3, U2SURP, EMG1, MCL1, DUS4L, PNPO, LDHD, NAV3, DENR, BACE2, HSD17B12, GFOD1, RFK, SYNCRIP, SUCLG2, ATP5MF, POLR3G, CEP83, MRPS15, SRSF7, PHC2,
CAAP1, DBR1, NOL8, CENPU, LRFN4, POLR1F, DCAF17, PWP1, MRPS33, CYTL1, ACOT7, NUP205, VCAN, HSPA14, TIMM44, ACP6, LDLR, IMP4, PDXK, SINHCAF, URB1, PSTPIP2, PVR, ANP32E, CYREN,
DDX56, DDX18, ASF1B, ZBTB25, PRDX1, SPTSSA, EXOSC2, STMN1, SLC43A1, NOC2L, RFC3, VRK1, RSU1, ASDURF, LCMT2, ANAPC1, ASL, PLGRKT, PPM1F, FKBP3, TWNK, HMGCS1, ETV1, DNM1L, P2RX5,
IFI30, ALDH1B1, KIFBP, BSPRY, PRPF31, NDUFAF3, TRA2B, AUNIP, APRT, RNASEH2A, ITGA6, DDX28, AP1S1, MNAT1, ARMCX5, GTF2E2, CNBP, FASTKD2, AMDHD2, EPRS1, QTRT1, ARPC5L, UAP1, QDPR, TK1,
TLCD3A, SFRP4, SNUPN, ALG6, VCPKMT, ERCC2, RRS1, CNN2, HTD2, CLOCK, MUL1, TASOR2, LBHD1, CASP8, AURKB, BLMH, RAP1GDS1, KLF2, ATAD3A, WASF3, UTP6, ATF5, ACTR3B, RSAD1, GOLM1,
SKIC8, ELAVL1, MKRN2, F3, KCNE4, MT1H, OSMR, OIP5, VMP1, PHB1, RPL35, DACT1, MRPS34, PSMB6, SSR3, PSMC3IP, SCML1, SRGN, PSMD5, ACTR10, APEX1, TAF1A, TUBA3E, NUFIP1, POLR2L,
SLC52A2, PSMD14, SRSF10, MBIP, UQCRQ, LOC128966597, HIGD1A, TMEM38B, ZNF146, UTP20, ERAL1, LIPT1, TMEM267, PSMD6, OGFRL1, ACTL6A, SOCS6, EMP1, CSE1L, TIMM17A, HACD1, TRAPPC3, NCBP2, PDCD2, TOE1,
PHLDA2, NOP14, USP39, ZFP36, BAG3, LYPLA1, SEPHS1, ENO1, MTG1, MRM2, GET3, EEF2KMT, MPHOSPH6, XPNPEP1, ACYP1, ENDOG, UBA3, PITPNC1, DEXI, MEMO1, PSME2, TMA16, MKKS, FGFBP1, ACTN1,
ARL5A, SUV39H1, GCH1, PRSS2, ENOSF1, TUBGCP4, IGFLR1, EIF3B, BCAR3, SMYD3, BHLHE40, PLEK2, ATP1B1, LOC124907782, CRLF3, SZRD1, SUPT16H, SLC35B1, KANSL2, LIAS, ARIH2, GNG10, UBA5, DCBLD2, UBP1,
COLGALT1, FBL, FARS2, SPANXA1, CCDC59, SRP72, YIF1A, POLR2I, CDC23, DNPH1, IMPDH2, TCTA, VSNL1, ALG8, YWHAH, NUP54, POLRMT, RPH3A, RHBDF2, SAC3D1, TAF4B, GSK3B, MTFR1, APPL1, CGRRF1,
CCNA2, NSMF, RBM14-RBM4, SQOR, HOPX, HNRNPDL, RPUSD2, NUP62, TRIB3, SDHD, PRPF19, MCM7, ZBTB16, NEFM, NELFCD, ZNF587B, DDX46, DHCR7, NPLOC4, ATP5PO, METTL2A, GUF1, PLXDC2, THAP1, MAPK1IP1L,
CCT6A, DSCC1, RPP38, CDC42, DNA2, STAC, LSM2, ASB13, SCARB1, ATP5PF, SLCO1B3, SET, SPCS3, MCM4, FBXL6, TMEM14B, TMEM204, GRWD1, DDX39A, TM4SF1, PPID, HARS1, NEDD8, MOGAT2, UBAP1,
CAPN15, SLC25A10, DDX19A, CDH18, RPS6KA1, VDAC1, UBE3C, CCT2, SDAD1, TCEAL4, ISCA1, COQ4, CHAF1B, TCERG1, LARP1, RNF167, PCYT2, GLIPR1, CD33, RFTN1, RNASEH1, NDUFB3, MED22, NAP1L1, PAQR4,
SERPINA2, CSTF3, ARL4A, HDHD5, DCHS2, SCML2, NOL7, NOC4L, FZD7, MCTS1, XPO4, LYRM1, UNC13D, ZNF22, ZPR1, MRM3, UBE2NL, AARS1, TFDP1, NDUFS1, MAPKAP1, TMEM43, SMTN, METTL8, CDK5R1,
AQP4, SNU13, NMD3, GEMIN6, ADIPOR2, MAPK9, SNAPC1, DOLK, FKBP5, UBA2, DHX15, GADD45GIP1, ABT1, RNF126, IFITM2, NEK4, SRD5A1, TOR3A, GPS1, ATP1A3, CLPX, CDC123, TCFL5, ECM2, IPO7,
SLC27A5, SMIM44, IARS2, METTL18, BAG2, PRKAA1, EPHA2, BST2, URM1, NEFL, DNAJC9, IDI1, SSNA1, ATP5MC3, TTI1, PTER, DESI2, EXOSC4, CMC2, GRSF1, PRPS1L1, WWTR1, MAPT, TDP1, TXNL4A,
FHL5, ATP5F1D, SEC23A, MRPS27, LDHA, NUP42, TRIM14, AOX1, AASS, CGREF1, MPZL1, CEP170, RRAGA, NDUFB2, NARS1, NAT9, GYG1, SRP9, EML4, RRP7A, CENPS-CORT, BASP1, USP14, TGFBR2, SUZ12,
S100A9, LMO2, GSPT1, JMJD4, DYRK4, PLAT, NDUFAB1, SPCS1, ITGB5, LOC102724023, AGK, DMAC2, ADPRM, EXOC5, UBE2V2, CTAGE8, GMFG, PAQR6, SLC39A14, EGR1, COX11, UBE2E1, SUB1, ORMDL2, SMARCA4,
AIMP1, DHX35, TIMP4, CCT7, DMAC2L, HNRNPF, GTF3C4, HSPBP1, PELO, ISG20L2, PIGH, IGF2BP2, KRT81, TPK1, SCN1A, LAPTM5, PTS, SLC25A2, HLA-DRB4, AKR7A3, RITA1, FXYD5, WDHD1, SLC25A15, TRAF1,
E2F5, MRPL34, ERCC8, URI1, EIF3J, LAMTOR2, ENTPD3, HMGA2, DUSP5, EDF1, PPIF, DNM3, PMPCA, FASTKD5, PALB2, MLEC, MTO1, VARS1, SRPK1, SFXN1, COL4A2, ZNHIT2, MT2A, NRIP1, ADORA2B

Gene set: CRCGN017_MCF10A.TP53.M_24H:G15
tanespimycin 1.11 um perturbation at 24 h in MCF10A.TP53.M (Carcinogenome)
